Organism: Homo sapiens
Source: Enrichr library LINCS L1000 Chem Pert
Set type: genes differentially expressed after treatment with a drug or compound
Resource: https://clue.io/

Up-regulated or higher (243):
HDAC6 SERPINA6 ADRA1A NR0B1 NSG2 ABAT CLN3 HS2ST1 TADA3 KDR SLCO5A1 PTMA AKAP13 FERMT1 AAK1 CNOT3 SYNRG ZNF813 DKFZP434A062 GOLGA1 ACOT9 TF OSBPL7 GYS1 NABP2
FRS2 ADCYAP1 APLP1 ATP6V0E1 PPP1R3D PRAMEF11 C2CD2L TEDC2 PRG4 CCDC144A ANKRD12 PRAMEF12 COPS7B BEST2 NCR3 VCAM1 RNH1 ATP6V0A2 DDX60 ZNF821 CD8B FOXJ2 ZNF586 KAT2B EHD2
ADAM23 HDGFL3 PPT1 IFT122 FAM182B IPO7 ZNF91 AURKA CCNA1 BTG3 SLC26A1 CSF2RA GABRA6 MEIS3P1 GAL FBXO24 ASPH PLS1 ADAMTS7 CD58 ELK1 PPBP RAB3GAP2 C6orf120 FKBP3
NPHP4 EIF3A ASS1 ACAA2 ENDOU CLEC1B AFF1 INO80B LAMA3 MAPKBP1 COPS8 NUP160 ALDOA BNC2 HOXB8 PSMA7 CYP3A43 HSPH1 APLNR ADGRD2 CLASP2 AOX1 SPIDR CMPK1 NR0B2
ATXN2L REX1BD ACOT11 AHCYL2 CAPG LAP3 TLR5 ABCB6 GALNT3 MLLT11 MTF2 ZNF862 SHTN1 ENPP1 EPHA3 BCL6 ABCA1 NPAS1 GAR1 TLL2 CDC14B ANXA11 TCTA TMEM97 MAP2K2
CLCN4 LAMB4 KDM6A CA4 IMPG1 MTMR7 AKAP9 DAG1 BDH2 PDGFRA CASP1 GP9 CCR9 NR4A2 ZNF83 HADHA ACTL7A TRIM2 XK TDRD3 HLA-DRA ALDH3A1 GNA15 GK ARG2
NRTN ANKRA2 KCNH6 HMGXB4 HNRNPL CD81 HAB1 PTGES POGLUT2 EDNRA DCUN1D4 C1QA SPAG4 CYP11A1 INPP5B AKR7A2 GOLGB1 PLPBP TMEM230 DPM2 DR1 CD93 GHR COL18A1 PSEN2
NPHS2 NRSN2 GNA14 TAF5 CHRNA3 FRMPD1 HUS1 CFH SPAG7 RASA1 ITPK1 DPF2 APMAP ARID1A FERMT2 IPO13 FZD1 CPNE3 ARHGDIA C1QB ALDOB KCNQ2 PPFIBP1 HTR5A RETREG2
IGHM ALDH9A1 OSGIN1 TCP11L1 ITGB4 TCP10L3 CD68 ELP4 IL16 APOE CCND2 CAMSAP2 APEH KCNA2 PRNP LAMA1 EP300 TGFBR2 ATOSB AGFG2 DDX27 NBR1 FOXN1 MTERF3 ITGA2B
DTNB CHRNA2 WASHC3 CERS4 OPRM1 AP1S1 KIF18B PROS1 NPHS1 CASKIN2 CTSB APBB2 CDK13 PSMA1 STUM UBR7 IL17RC DST

Down-regulated or lower (187):
DSCR4, GABRR2, DYRK1B, COL8A1, H2AZ2, CHRNG, IL1A, DKK3, ALG6, PPWD1, TCERG1, MYL9, ADM, BCR, DNAJC12, ATP4B, RFX5, KCTD5, H4C4, AP1M2, CYFIP2, CCHCR1, ATP6V0E1, ANAPC5, COL19A1,
ASGR2, CATSPERG, TMED10, CD7, CAV1, RMI1, ATRX, BLCAP, PIGB, CTSS, PSMC6, DNAH9, CHRNA4, GNL3L, NOSIP, NPR2, ATP2A3, ST7, CAMK2G, ACSBG1, ADCY2, SH3BP5, NFATC4, PTK2B, EIF4G1,
OGT, AOX1, DAXX, AKAP13, MTDH, PUM2, ADD3, TMCO1, FTSJ1, FANCI, HAX1, NUDT21, MNAT1, TOX4, FOXF1, SLC25A46, CENPE, NUP133, DIAPH2-AS1, DNAH17, TOP2A, KNG1, ARHGAP4, EPRS1, CCDC25,
CROCC, CHP2, GPR135, DRAM1, PCLAF, C2, BNIP1, HHEX, GJA5, ASAH1, CCKAR, DNAJC4, APC2, APOC4, CD52, POLD4, PRDX6, ZNF10, CASP3, PTPN1, HBB, GAPDH, GET1, NALF2, BOP1,
ABCB6, ALMS1, PTGER4, SHB, DMP1, CEP135, CTTN, ARHGAP15, BAZ2A, CCL18, LYRM1, TALDO1, DUSP4, FOXI1, CD28, C1orf159, GEMIN8, EIF5B, TANC2, BRD4, DCK, ACTR5, ARID5B, PSMC4, SIRT5,
ELAC1, PXN, COA1, RNMT, HLA-DMA, OXCT1, DPYD, UBE3B, ACTN4, ACSL5, KNL1, DST, CAND2, AASDHPPT, PRB1, GAA, CSPG5, JPT2, GZMK, DOK4, HROB, NTRK2, CLEC4M, AIMP2, EIF4A1,
NIPSNAP1, AFM, GHITM, PTGS1, CNOT7, AP3D1, ACVR1, APBB2, CDC14A, BUB1, FAM13A, ADCY3, LRP3, PVRIG, EIF3M, GMIP, CADM4, FERMT2, DVL3, DOCK6, VPS72, TMPRSS11D, BCLAF1, ZNF395, HHLA1,
CETN2, EFHD1, RBM12B, GNG11, MTCL1, KDELR2, DHRS2, PIK3C2B, CD244, FAIM, PTGES, CCZ1

Gene list: CPC001 HA1E 24H-vorinostat-10.0
